# TM2D2

Organism: Homo sapiens
Source: Harmonizome dataset CM4AI KOLF21J CRISPRi Gene Perturbation Atlas
Set type: gene perturbation
Association: gene-gene perturbation associations by differential expression of gene A following perturbation of gene B
Measurement: gene expression by RNA-seq

TM2 domain containing 2. The protein encoded by this gene contains a structural module related to that of the seven transmembrane domain G protein-coupled receptor superfamily. This protein has sequence and structural similarities to the beta-amyloid binding protein (BBP), but, unlike BBP, it does not regulate a response to beta-amyloid peptide. This protein may have regulatory roles in cell death or proliferation signal cascades. This gene has multiple alternatively spliced transcript variants which encode two different isoforms. [provided by RefSeq, Jul 2008] (NCBI Entrez Gene Database, 83877)

Increased expression (201):
LHX2, MS4A4E, ADGRF1, TSPAN8, PDE7B, SLITRK1, PTPN20, PDZD9, SLC28A1, F5, CPA3, ASZ1, SYNGR4, OTP, KCNK4, IRF8, POU4F1, ALB, CFHR3, GRIN1, CD34, NR1I3, TSSK4, FAM180A, SLC6A1,
HRH1, CLEC12A, CSRP3, SLC6A7, PARP3, COLEC10, TMEM176A, PRDM16, NCCRP1, NPIPA8, TTLL8, F7, REN, SPINT3, GIMAP1, MYOM3, RSPO1, LILRB4, SKOR2, TMEM244, PAX2, CELA3B, KIAA1755, HNF4A, NRN1,
ASB9, STX11, ADGRG7, PROP1, GBP4, PCDHGA9, SQOR, VSIR, ANGPTL8, ALPG, HTD2, TBXT, GSTT4, CLEC20A, C8orf90, MYPN, DOK2, LY6K, PCDHA7, TEX101, OR56B2, PTP4A1, CXCL11, SCRT2, DMBX1,
TLR1, PCK1, OOSP1, GPR85, PCDHGC4, IL16, LRRN4CL, ARL14EPL, TEX53, IGFBP1, TEKT1, GALNT15, PRAP1, LY6G5C, HELT, GBA3, C10orf53, CATIP, ASTL, PRF1, VWA7, RSPH10B, TBC1D21, TBC1D26, FAM25G,
PLGLB2, ESAM, EPO, CTLA4, TBC1D10C, DBX2, BANF2, TRIM7, NCR3, TPH1, TMPPE, CYP4B1, SLC13A1, PPP1R27, METTL21C, LRRN4, CLEC18B, PRSS57, GSTA1, C7orf33, ERMN, PPP1R14C, IL37, UTS2R, ARL13A,
FOXG1, AMN, NEUROD1, SMYD1, SDHA, H2AC16, ATP6V1D, TTN, CCND3, TNN, SH3GL3, SIK1, PRRC2C, TCL1A, CCK, INCA1, MED22, SHANK3, SYT13, C6orf118, AQP4, PHOX2A, POTEJ, WNT9A, NIPSNAP3A,
IRAK3, CSNK2A1, ASF1B, ANXA5, RPS29, GTF2IRD2B, CATSPERE, ZNF660-ZNF197, IAH1, POLR1E, PSMA6, STIP1, SLC9A8, PTGER2, NR4A3, SMDT1, ASAH1, OR2B6, SLC75A1, WWTR1, ZNF627, PTOV1, TESC, PCDH1, IL17D,
LCP1, PRKD2, OSGEPL1, ZNF100, DCAF5, FAM3B, SLC30A9, PNMA2, SLC43A3, HIF1AN, ZNF84, PRKRIP1, LARS1, ADAMTS16, LRIG1, ANK1, SLC26A7, GID8, POLR3F, SPTAN1, FASTKD1, LAMA2, LAMP2, SPAG17, PPIC,
LGI2

Decreased expression (129):
- RUNX3 (RUNX family transcription factor 3)
- C1QTNF2 (C1q and TNF related 2)
- LYSET (lysosomal enzyme trafficking factor)
- TEDC1 (tubulin epsilon and delta complex 1)
- PCDHB13 (protocadherin beta 13)
- NUTM1 (NUT midline carcinoma family member 1)
- ADAP1 (ArfGAP with dual PH domains 1)
- MMAB (metabolism of cobalamin associated B)
- POLR3D (RNA polymerase III subunit D)
- PROM2 (prominin 2)
- CSAG3 (CSAG family member 3)
- GATA4 (GATA binding protein 4)
- FGL2 (fibrinogen like 2)
- INHBC (inhibin subunit beta C)
- C8orf74 (chromosome 8 open reading frame 74)
- HGD (homogentisate 1,2-dioxygenase)
- FETUB (fetuin B)
- LRRC61 (leucine rich repeat containing 61)
- ATP13A4 (ATPase 13A4)
- LOC114841035 (uncharacterized LOC114841035)
- GCM2 (GCM transcription factor 2)
- TAS2R13 (taste 2 receptor member 13)
- KCNJ15 (potassium inwardly rectifying channel subfamily J member 15)
- PSD2 (pleckstrin and Sec7 domain containing 2)
- ENKUR (enkurin, TRPC channel interacting protein)
- SPI1 (Spi-1 proto-oncogene)
- ITIH6 (inter-alpha-trypsin inhibitor heavy chain family member 6)
- RAMP3 (receptor activity modifying protein 3)
- DBH (dopamine beta-hydroxylase)
- CEACAM8 (CEA cell adhesion molecule 8)
- CBLIF (cobalamin binding intrinsic factor)
- PCDHGA8 (protocadherin gamma subfamily A, 8)
- DRD3 (dopamine receptor D3)
- GABRR1 (gamma-aminobutyric acid type A receptor subunit rho1)
- CPHXL2 (cytoplasmic polyadenylated homeobox like 2)
- CTXND1 (cortexin domain containing 1)
- UNC93A (unc-93 homolog A)
- OAZ3 (ornithine decarboxylase antizyme 3)
- ZNF324B (zinc finger protein 324B)
- LOC112694756 (uncharaterized LOC112694756)
- SLC46A3 (solute carrier family 46 member 3)
- SEPTIN12 (septin 12)
- FGF20 (fibroblast growth factor 20)
- DNAI1 (dynein axonemal intermediate chain 1)
- PPM1K (protein phosphatase, Mg2+/Mn2+ dependent 1K)
- TSSK3 (testis specific serine kinase 3)
- BICDL1 (BICD family like cargo adaptor 1)
- NPIPB5 (nuclear pore complex interacting protein family member B5)
- SLC46A1 (solute carrier family 46 member 1)
- IRX3 (iroquois homeobox 3)
- DCTN1 (dynactin subunit 1)
- SCUBE3 (signal peptide, CUB domain and EGF like domain containing 3)
- MRPS16 (mitochondrial ribosomal protein S16)
- SPATC1 (spermatogenesis and centriole associated 1)
- CCS (copper chaperone for superoxide dismutase)
- PFKFB1 (6-phosphofructo-2-kinase/fructose-2,6-biphosphatase 1)
- PER1 (period circadian regulator 1)
- MIDEAS (mitotic deacetylase associated SANT domain protein)
- EHBP1L1 (EH domain binding protein 1 like 1)
- DNM1 (dynamin 1)
- FGF14 (fibroblast growth factor 14)
- RALB (RAS like proto-oncogene B)
- CYTIP (cytohesin 1 interacting protein)
- ERMP1 (endoplasmic reticulum metallopeptidase 1)
- REXO4 (RNA exonuclease 4)
- TAF11 (TATA-box binding protein associated factor 11)
- TRPC4 (transient receptor potential cation channel subfamily C member 4)
- KLK8 (kallikrein related peptidase 8)
- CCDC33 (coiled-coil domain containing 33)
- GPAM (glycerol-3-phosphate acyltransferase, mitochondrial)
- FURIN (furin, paired basic amino acid cleaving enzyme)
- SMAGP (small cell adhesion glycoprotein)
- THEM6 (thioesterase superfamily member 6)
- MAP4K5 (mitogen-activated protein kinase kinase kinase kinase 5)
- MPZL3 (myelin protein zero like 3)
- BOD1 (biorientation of chromosomes in cell division 1)
- ZNG1F (Zn regulated GTPase metalloprotein activator 1F)
- EAF1 (ELL associated factor 1)
- SPACA9 (sperm acrosome associated 9)
- THOC2 (THO complex subunit 2)
- DCLRE1B (DNA cross-link repair 1B)
- RAD54L (RAD54 like)
- HDHD2 (haloacid dehalogenase like hydrolase domain containing 2)
- MTA2 (metastasis associated 1 family member 2)
- MTPAP (mitochondrial poly(A) polymerase)
- FGGY (FGGY carbohydrate kinase domain containing)
- DSC3 (desmocollin 3)
- DNAH1 (dynein axonemal heavy chain 1)
- CREG2 (cellular repressor of E1A stimulated genes 2)
- MMP28 (matrix metallopeptidase 28)
- CDH10 (cadherin 10)
- TMEM150B (transmembrane protein 150B)
- OR6A2 (olfactory receptor family 6 subfamily A member 2)
- PLXNA4 (plexin A4)
- SNX25 (sorting nexin 25)
- PIANP (PILR alpha associated neural protein)
- ATAD3A (ATPase family AAA domain containing 3A)
- MT1X (metallothionein 1X)
- CHEK1 (checkpoint kinase 1)
- NLRP2 (NLR family pyrin domain containing 2)
- PROSER2 (proline and serine rich 2)
- IL6ST (interleukin 6 cytokine family signal transducer)
- MBNL3 (muscleblind like splicing regulator 3)
- PLPBP (pyridoxal phosphate binding protein)
- ALG13 (ALG13 UDP-N-acetylglucosaminyltransferase subunit)
- DISP2 (dispatched RND transporter family member 2)
- DCAF7 (DDB1 and CUL4 associated factor 7)
- SLC4A2 (solute carrier family 4 member 2)
- RAD1 (RAD1 checkpoint DNA exonuclease)
- LMNB1 (lamin B1)
- ANKRD65 (ankyrin repeat domain 65)
- ANKRD13B (ankyrin repeat domain 13B)
- WNT3A (Wnt family member 3A)
- ME3 (malic enzyme 3)
- MARK2 (microtubule affinity regulating kinase 2)
- CUEDC2 (CUE domain containing 2)
- PKD2L2 (polycystin 2 like 2, transient receptor potential cation channel)
- CREB5 (cAMP responsive element binding protein 5)
- TIMM23B (translocase of inner mitochondrial membrane 23 homolog B)
- TRABD (TraB domain containing)
- BPGM (bisphosphoglycerate mutase)
- ASPG (asparaginase)
- UCHL5 (ubiquitin C-terminal hydrolase L5)
- SERF1B (small EDRK-rich factor 1B)
- GPALPP1 (GPALPP motifs containing 1)
- TM2D2 (TM2 domain containing 2)
- SGK1 (serum/glucocorticoid regulated kinase 1)
- COL2A1 (collagen type II alpha 1 chain)
- HP1BP3 (heterochromatin protein 1 binding protein 3)
